Organism: Homo sapiens
Source: Harmonizome dataset LINCS L1000 CMAP Chemical Perturbation Consensus Signatures
Set type: small molecule perturbation
Association: gene-small molecule associations by differential expression of gene following small molecule perturbation
Measurement: gene expression by L1000 assay

Increased expression (188):
UPK1B, CCN5, USP20, POLD2, PDXK, VGLL3, CETN3, HOXC13, CACNG5, TSSK1B, SMCO4, SNAI2, LAPTM4B, KRT17, MROH7, PANK2, POU3F4, ANP32B, COASY, BICC1, WNT5A, ANPEP, LRCH4, LSM6, PRRX2,
EXTL3, WNT2B, PDIA5, LRFN4, GRAMD2B, IGSF3, CPSF7, XYLT2, VAV1, MACROH2A2, NIT1, ZHX3, ALPP, CSNK2B, DESI1, CCDC134, RGS14, PDE9A, OXT, LTA, EFHC1, CREB1, SLC13A4, SLC43A3, AGGF1,
POFUT1, SIM2, SMAD6, ODAM, TRAM2, ZNF324B, MRM2, AQP6, EXOSC7, COL5A1, LEPR, PDHA2, ZNF334, GAPDHS, ZNRF4, TNFAIP1, PRB3, ODF1, B4GALT2, KCNH6, PRSS21, PTGES, GDF5, OTOF, TMPRSS2,
KIF2A, TTC4, HTRA2, SKIC2, STATH, METAP1, S100A2, VOPP1, WNT3, NKX6-1, POTEKP, ARFIP1, NDST2, IL27RA, C8orf33, SPANXD, AKR1C2, TNFRSF1B, GOSR1, DDX52, RIC8A, KRT24, AKT1, CPLANE1, DLX6,
PROP1, PLCB2, NOTCH2, LRRC61, NCAPD3, WFDC8, CENPB, INPP1, GRIK4, FCER2, MID1IP1, ZMYM3, PDLIM2, IGFBP4, SMCHD1, MTOR, HNF1B, PTGER1, SCARA3, ADAM8, LOX, CASKIN2, ZNF282, TSPYL5, DZANK1,
ADAM3A, GOLM1, MPRIP, GIP, ZPBP, SOAT2, NFRKB, HDAC3, AANAT, ERICH1, ZCCHC24, SOX15, SH2D4A, PPP4R1, C4BPB, PDE6H, UBOX5, SLC16A5, NKX3-1, HOXA1, SERPING1, DLX4, FAM30A, MEPE, EEF1AKMT2,
GATA4, TMA16, CCNE1, TRIP6, IL36A, HLTF, TRPC2, SEPTIN7, GNGT1, ADAMTS2, AFG2B, IL17A, GALT, SLC19A4P, TUBA3D, OBP2A, ADAM29, REC8, PLEKHF1, ZNF672, SMARCA5, MAP3K4, PRR4, FRS3, PPIA,
MYH13, CLK2, BRD3OS, MED22, SENP3, STARD7, ARAP1, GBP2, CFH, MAVS, VAMP4, MTMR1, APOA4

Decreased expression (230):
MSRA, HAO2, RAPGEF5, RNASET2, KCNMB4, ZNF394, TMEM144, PRG2, CAPN9, COX6A1, ADGRA3, SLC25A38, SLC5A4, ICAM1, PNRC1, HJURP, HPGDS, ECHDC2, ABCB1, GBA3, NDUFA1, UGT2B28, DENND2D, MS4A3, TEX10,
PLD1, WDR45B, PLIN2, RGL1, GLA, GIPC2, BSN, CCRL2, SPRING1, KIAA1549L, NPL, HILPDA, KIF5A, ARPP21, ACE2, CCL2, MAN1A1, AAK1, ALK, PADI2, FOXN2, LONRF3, RAPGEF4, IL33R, RUNDC3B,
P2RY14, NDRG4, NIPSNAP3B, RNF122, SERTAD3, TRH, C1orf115, RNF128, CCL20, MMP8, KMO, PRDM1, THSD7A, PLEKHO2, CACNG3, ADGRL3, RETN, CEACAM8, BBOX1, ADAP2, ELAVL4, SIGLEC1, RBBP5, OSTM1, PARM1,
SLC47A1, PGLYRP1, PELI2, PDK1, A2M, SERPINI1, CNNM2, FLT1, HOXA5, COQ10B, GRM3, CYP19A1, DEFA4, MGAT4A, RPL27, PPP1R12B, RND1, TM6SF1, SERPINB9, GPRASP1, BTBD8, MAPK13, DDAH1, PECR, SLC13A1,
MOBP, PCGF3, GPR65, MCTP1, PHYHIP, SCGB1D1, MTMR14, PPP1R14D, PDZK1IP1, OLA1, CCNG2, SLC22A2, CA4, FEM1C, ITGB1BP2, LGALS8, NAA16, MTRF1, CHRNA1, PRG3, MYL4, ZNF345, OSBPL1A, HOXA4, GULP1,
SYT1, ABHD17B, RAB40B, MBNL2, APOE, MANBA, LAMP5, SLC17A3, RCAN3, PLEKHA1, NRIP3, ARSB, PTEN, FAIM2, SCCPDH, GHITM, BAG3, HMGA2, TAAR2, PLGRKT, MYCT1, TRPC6, MDM4, HLA-DQA1, ARHGAP32,
SDS, SPRY4, DHRS7, SERPINB1, LARS1, TP53TG1, MOAP1, CACNB2, RNF130, CDH3, KCNA4, COL21A1, BTG1, AGTPBP1, CERS6, SLC17A1, GK3, LILRA2, RNF10, SLC7A9, USPL1, ZNF529, TBC1D30, NQO2, SKAP2,
MOGAT2, MOG, ZMYM5, JAKMIP2, GPC4, COPG1, SELE, SLCO1C1, SLC22A6, DIRAS2, DNM3, FPR3, CD72, RELB, GAK, PIK3IP1, IDI2-AS1, CERS4, MYH15, GPATCH2L, RNF125, ABLIM1, ART4, TPT1, PEBP1,
ETNK1, FMO5, SPRY2, FAR2, ATP6V1E1, SNAP91, MYO16, TNFRSF10D, SPRYD7, RIPK1, P2RX4, SEC14L5, SEPTIN4, ATP5ME, RNF103, COX5B, LTA4H, PCTP, COX7B, SLC7A2, CREG1, ITM2B, GPR22, TXK, IGSF1,
CCNJ, ETFA, FCER1G, NR4A3, UQCRH

Gene list: BRD-K65752097
